Organism: Homo sapiens
Source: Harmonizome dataset LINCS L1000 CMAP Signatures of Differentially Expressed Genes for Small Molecules
Set type: small molecule perturbation
Association: gene-small molecule associations by differential expression of gene following small molecule perturbation
Measurement: gene expression by L1000 assay

Increased expression (55):
1060P11.3, ARHGEF2, ASNS, ATF3, BACH1, BAG3, BTG1, BTG2, CDKN1A, CEBPB, CITED2, CLU, CTH, CXCL2, CXCL8, DDIT3, DDIT4, DNAJB1, DNAJB4, DNAJB9, DUSP1, DUSP5, FOSB, GADD45A, GATA6,
H1-2, H2BC12, H2BC12L, HMOX1, HSPA5, HSPA6, HSPB1, IER5, IGHD, IGKV4-1, INSIG1, JUN, JUNB, KLF4, KLF6, KRT23, LTF, MMP1, MYC, NFIL3, PMAIP1, PPP1R15A, RHOB, SEL1L3, SH3BGR,
SLC2A3, SLC7A11, TFF3, TXNIP, XBP1

Decreased expression (17):
RAB13, POLR2L, TOP2A, GPC4, PEG10, FARP1, CSGALNACT1, SLC1A1, CCND1, TGFA, TSPAN4, TM9SF2, GREM1, B3GNT1, CCNB2, A2M, ERBB3

Gene list: BRD-K94991378_-666_A375_6.0_h_10.0_um
